# CPC006 HT29 6H-BRD-K54256913-10.0

Organism: Homo sapiens
Source: Enrichr library LINCS L1000 Chem Pert
Set type: genes differentially expressed after treatment with a drug or compound
Resource: https://clue.io/

Up-regulated or higher (24):
ADA, APAF1, ARMC8, ASB1, ATP5MJ, BAD, C6orf62, CD86, CMPK1, CPNE3, CYP2R1, ETS2, FAM215A, FTSJ1, GPATCH3, HROB, KRT31, OXCT1, PLXND1, PRUNE1, PSME2, RASGRF1, RNF34, RPN1

Down-regulated or lower (22):
- ALX3 (ALX homeobox 3)
- APMAP (adipocyte plasma membrane associated protein)
- AQP1 (aquaporin 1 (Colton blood group))
- ATP5F1D (ATP synthase F1 subunit delta)
- ATP5MJ (ATP synthase membrane subunit j)
- AURKA (aurora kinase A)
- CA4 (carbonic anhydrase 4)
- DTX2 (deltex E3 ubiquitin ligase 2)
- DUSP3 (dual specificity phosphatase 3)
- FMO2 (flavin containing dimethylaniline monoxygenase 2)
- HDAC6 (histone deacetylase 6)
- HUS1 (HUS1 checkpoint clamp component)
- IGFBP1 (insulin like growth factor binding protein 1)
- ITGA8 (integrin subunit alpha 8)
- KNG1 (kininogen 1)
- MELK (maternal embryonic leucine zipper kinase)
- NPR2 (natriuretic peptide receptor 2)
- PTPRC (protein tyrosine phosphatase receptor type C)
- REEP5 (receptor accessory protein 5)
- SMNDC1 (survival motor neuron domain containing 1)
- TDRD3 (tudor domain containing 3)
- TP53BP1 (tumor protein p53 binding protein 1)
